Gene list: CPC019 VCAP 24H-BRD-K50234570-10.0
Species: Homo sapiens
Database: Enrichr library LINCS L1000 Chem Pert
Set type: genes differentially expressed after treatment with a drug or compound
Resource: https://clue.io/

Up-regulated or higher (146):
- AAK1 (AP2 associated kinase 1)
- AASS (aminoadipate-semialdehyde synthase)
- ABCB6 (ATP binding cassette subfamily B member 6 (LAN blood group))
- ABHD17B (abhydrolase domain containing 17B, depalmitoylase)
- ACOX1 (acyl-CoA oxidase 1)
- ACRV1 (acrosomal vesicle protein 1)
- AGPAT2 (1-acylglycerol-3-phosphate O-acyltransferase 2)
- AGRN (agrin)
- AKAP9 (A-kinase anchoring protein 9)
- AKT3 (AKT serine/threonine kinase 3)
- ALDH3A2 (aldehyde dehydrogenase 3 family member A2)
- ALDOB (aldolase, fructose-bisphosphate B)
- AMT (aminomethyltransferase)
- AMZ2 (archaelysin family metallopeptidase 2)
- ANKRA2 (ankyrin repeat family A member 2)
- ANKRD12 (ankyrin repeat domain 12)
- ANO1 (anoctamin 1)
- ANO2 (anoctamin 2)
- ANP32A (acidic nuclear phosphoprotein 32 family member A)
- AP5S1 (adaptor related protein complex 5 subunit sigma 1)
- APEH (acylaminoacyl-peptide hydrolase)
- APOE (apolipoprotein E)
- APPBP2 (amyloid beta precursor protein binding protein 2)
- ARHGAP26 (Rho GTPase activating protein 26)
- ARHGEF2 (Rho/Rac guanine nucleotide exchange factor 2)
- ASAH1 (N-acylsphingosine amidohydrolase 1)
- ASB4 (ankyrin repeat and SOCS box containing 4)
- ASMT (acetylserotonin O-methyltransferase)
- ATG10 (autophagy related 10)
- ATXN10 (ataxin 10)
- ATXN2L (ataxin 2 like)
- BABAM2 (BRISC and BRCA1 A complex member 2)
- BAP1 (BRCA1 associated deubiquitinase 1)
- BFAR (bifunctional apoptosis regulator)
- BGN (biglycan)
- BNC2 (basonuclin zinc finger protein 2)
- BPGM (bisphosphoglycerate mutase)
- BRCA2 (BRCA2 DNA repair associated)
- BTN3A3 (butyrophilin subfamily 3 member A3)
- BTNL2 (butyrophilin like 2)
- C11ORF48
- C12orf43 (chromosome 12 open reading frame 43)
- C6orf62 (chromosome 6 open reading frame 62)
- CA9 (carbonic anhydrase 9)
- CALCA (calcitonin related polypeptide alpha)
- CANT1 (calcium activated nucleotidase 1)
- CASP6 (caspase 6)
- CCR3 (C-C motif chemokine receptor 3)
- CD81 (CD81 molecule)
- CDH15 (cadherin 15)
- CDHR1 (cadherin related family member 1)
- CDKN2A (cyclin dependent kinase inhibitor 2A)
- CEBPD (CCAAT enhancer binding protein delta)
- CEP97 (centrosomal protein 97)
- CHRM5 (cholinergic receptor muscarinic 5)
- CHST3 (carbohydrate sulfotransferase 3)
- CLEC16A (C-type lectin domain containing 16A)
- CLEC4M (C-type lectin domain family 4 member M)
- CLN3 (CLN3 lysosomal/endosomal transmembrane protein, battenin)
- CRABP1 (cellular retinoic acid binding protein 1)
- CSN3 (casein kappa)
- CSPG5 (chondroitin sulfate proteoglycan 5)
- CT62 (cancer/testis associated 62)
- CXCR3 (C-X-C motif chemokine receptor 3)
- CYBB (cytochrome b-245 beta chain)
- DIAPH2-AS1 (DIAPH2 antisense RNA 1)
- DNAJC6 (DnaJ heat shock protein family (Hsp40) member C6)
- DPT (dermatopontin)
- DUX1 (double homeobox 1)
- DYNC1LI1 (dynein cytoplasmic 1 light intermediate chain 1)
- DYNC2H1 (dynein cytoplasmic 2 heavy chain 1)
- DYNLL1 (dynein light chain LC8-type 1)
- ECHS1 (enoyl-CoA hydratase, short chain 1)
- EDEM3 (ER degradation enhancing alpha-mannosidase like protein 3)
- EIF4B (eukaryotic translation initiation factor 4B)
- ENTPD6 (ectonucleoside triphosphate diphosphohydrolase 6)
- EP300 (EP300 lysine acetyltransferase)
- ERGIC3 (ERGIC and golgi 3)
- ERLIN1 (ER lipid raft associated 1)
- FAM53B (family with sequence similarity 53 member B)
- FAM53C (family with sequence similarity 53 member C)
- FAS (Fas cell surface death receptor)
- FASN (fatty acid synthase)
- FH (fumarate hydratase)
- GAPDH (glyceraldehyde-3-phosphate dehydrogenase)
- GLE1 (GLE1 RNA export mediator)
- GLUD2 (glutamate dehydrogenase 2)
- GMPPA (GDP-mannose pyrophosphorylase A)
- GNAQ (G protein subunit alpha q)
- GRTP1 (growth hormone regulated TBC protein 1)
- HAUS5 (HAUS augmin like complex subunit 5)
- HDC (histidine decarboxylase)
- HDGFL3 (HDGF like 3)
- HHEX (hematopoietically expressed homeobox)
- HIF1A (hypoxia inducible factor 1 subunit alpha)
- HOXD9 (homeobox D9)
- HSPH1 (heat shock protein family H (Hsp110) member 1)
- ICAM3 (intercellular adhesion molecule 3)
- IL17RC (interleukin 17 receptor C)
- INVS (inversin)
- ISL1 (ISL LIM homeobox 1)
- ITIH4 (inter-alpha-trypsin inhibitor heavy chain 4)
- KHSRP (KH-type splicing regulatory protein)
- L1CAM (L1 cell adhesion molecule)
- LAMB4 (laminin subunit beta 4)
- LOXL1 (lysyl oxidase like 1)
- MAP4K5 (mitogen-activated protein kinase kinase kinase kinase 5)
- MBNL2 (muscleblind like splicing regulator 2)
- MELK (maternal embryonic leucine zipper kinase)
- NFKBIA (NFKB inhibitor alpha)
- NPRL3 (NPR3 like, GATOR1 complex subunit)
- NR4A3 (nuclear receptor subfamily 4 group A member 3)
- OARD1 (O-acyl-ADP-ribose deacylase 1)
- P4HTM (prolyl 4-hydroxylase, transmembrane)
- PAX8 (paired box 8)
- PKP3 (plakophilin 3)
- PNOC (prepronociceptin)
- POLD4 (DNA polymerase delta 4, accessory subunit)
- PPP1R9A (protein phosphatase 1 regulatory subunit 9A)
- PTGDR (prostaglandin D2 receptor)
- PTK2B (protein tyrosine kinase 2 beta)
- PUDP (pseudouridine 5'-phosphatase)
- RABL6 (RAB, member RAS oncogene family like 6)
- RETREG2 (reticulophagy regulator family member 2)
- RGS2 (regulator of G protein signaling 2)
- RNF34 (ring finger protein 34)
- RNMT (RNA guanine-7 methyltransferase)
- RPAP1 (RNA polymerase II associated protein 1)
- SCCPDH (saccharopine dehydrogenase (putative))
- SGCB (sarcoglycan beta)
- SH3BP5 (SH3 domain binding protein 5)
- SLC35F6 (solute carrier family 35 member F6)
- SMC1A (structural maintenance of chromosomes 1A)
- SOS2 (SOS Ras/Rho guanine nucleotide exchange factor 2)
- SPACA9 (sperm acrosome associated 9)
- ST6GALNAC2 (ST6 N-acetylgalactosaminide alpha-2,6-sialyltransferase 2)
- STK10 (serine/threonine kinase 10)
- SYK (spleen associated tyrosine kinase)
- SYNGR3 (synaptogyrin 3)
- TAOK2 (TAO kinase 2)
- TMEM258 (transmembrane protein 258)
- TP53 (tumor protein p53)
- UBQLN2 (ubiquilin 2)
- WASHC3 (WASH complex subunit 3)
- ZNF586 (zinc finger protein 586)
- ZSCAN32 (zinc finger and SCAN domain containing 32)

Down-regulated or lower (112):
- ADAM5 (ADAM metallopeptidase domain 5 (pseudogene))
- ADRA1A (adrenoceptor alpha 1A)
- AFF1 (ALF transcription elongation factor 1)
- AKT1 (AKT serine/threonine kinase 1)
- ALDH4A1 (aldehyde dehydrogenase 4 family member A1)
- AMD1 (adenosylmethionine decarboxylase 1)
- AMH (anti-Mullerian hormone)
- ANK2 (ankyrin 2)
- ANKHD1 (ankyrin repeat and KH domain containing 1)
- ANKRD13C-DT (ANKRD13C divergent transcript)
- ANKRD36BP2 (ankyrin repeat domain 36B pseudogene 2)
- ARF1 (ARF GTPase 1)
- ARIH2 (ariadne RBR E3 ubiquitin protein ligase 2)
- ARL4A (ARF like GTPase 4A)
- B4GALT4 (beta-1,4-galactosyltransferase 4)
- B4GALT7 (beta-1,4-galactosyltransferase 7)
- BCL6 (BCL6 transcription repressor)
- BCL7A (BAF chromatin remodeling complex subunit BCL7A)
- BLMH (bleomycin hydrolase)
- BMP1 (bone morphogenetic protein 1)
- CACNG1 (calcium voltage-gated channel auxiliary subunit gamma 1)
- CCDC15 (coiled-coil domain containing 15)
- CCDC30 (coiled-coil domain containing 30)
- CD163 (CD163 molecule)
- CD164 (CD164 molecule)
- CD320 (CD320 molecule)
- CDC16 (cell division cycle 16)
- CDC25A (cell division cycle 25A)
- CDC27 (cell division cycle 27)
- CDKN2D (cyclin dependent kinase inhibitor 2D)
- CLIC4 (CLIC family member 4)
- CLK4 (CDC like kinase 4)
- CNOT4 (CCR4-NOT transcription complex subunit 4)
- CPOX (coproporphyrinogen oxidase)
- CSGALNACT2 (chondroitin sulfate N-acetylgalactosaminyltransferase 2)
- DNPH1 (2'-deoxynucleoside 5'-phosphate N-hydrolase 1)
- DPY19L2P2 (DPY19L2 pseudogene 2)
- DUSP3 (dual specificity phosphatase 3)
- ECE2 (endothelin converting enzyme 2)
- ELAVL2 (ELAV like RNA binding protein 2)
- ENC1 (ectodermal-neural cortex 1)
- EPS8L2 (EPS8 signaling adaptor L2)
- ERBB2 (erb-b2 receptor tyrosine kinase 2)
- FBXO11 (F-box protein 11)
- FERMT2 (FERM domain containing kindlin 2)
- FLI1 (Fli-1 proto-oncogene, ETS transcription factor)
- FN3K (fructosamine 3 kinase)
- FOLH1 (folate hydrolase 1)
- FTSJ1 (FtsJ RNA 2'-O-methyltransferase 1)
- GABRG2 (gamma-aminobutyric acid type A receptor subunit gamma2)
- GPR161 (G protein-coupled receptor 161)
- GZMK (granzyme K)
- H2BC5 (H2B clustered histone 5)
- HESX1 (HESX homeobox 1)
- HNF4A (hepatocyte nuclear factor 4 alpha)
- HOOK1 (hook microtubule tethering protein 1)
- HOXB8 (homeobox B8)
- IDH3A (isocitrate dehydrogenase (NAD(+)) 3 catalytic subunit alpha)
- IL16 (interleukin 16)
- ITCH (itchy E3 ubiquitin protein ligase)
- KDM3B (lysine demethylase 3B)
- KDM6A (lysine demethylase 6A)
- KIFBP (kinesin family binding protein)
- KLK13 (kallikrein related peptidase 13)
- KNOP1 (lysine rich nucleolar protein 1)
- LINC00574 (long independently transcribed non-coding RNA 574)
- MAP2K2 (mitogen-activated protein kinase kinase 2)
- ME2 (malic enzyme 2)
- MEIS3P1 (Meis homeobox 3 pseudogene 1)
- MSH6 (mutS homolog 6)
- MTCL1 (microtubule crosslinking factor 1)
- MTERF3 (mitochondrial transcription termination factor 3)
- MTMR7 (myotubularin related protein 7)
- MYL9 (myosin light chain 9)
- NBR1 (NBR1 autophagy cargo receptor)
- NCR3 (natural cytotoxicity triggering receptor 3)
- NUDT7 (nudix hydrolase 7)
- P2RY14 (purinergic receptor P2Y14)
- PAICS (phosphoribosylaminoimidazole carboxylase and phosphoribosylaminoimidazolesuccinocarboxamide synthase)
- PIGB (phosphatidylinositol glycan anchor biosynthesis class B)
- PLCB3 (phospholipase C beta 3)
- POLR1HASP (POLR1H antisense, pseudogene)
- PPP1CA (protein phosphatase 1 catalytic subunit alpha)
- PPP2R5D (protein phosphatase 2 regulatory subunit B'delta)
- PRAMEF11 (PRAME family member 11)
- PRAMEF12 (PRAME family member 12)
- PRKACA (protein kinase cAMP-activated catalytic subunit alpha)
- PROS1 (protein S)
- RACK1 (receptor for activated C kinase 1)
- SHTN1 (shootin 1)
- SMNDC1 (survival motor neuron domain containing 1)
- SPAG7 (sperm associated antigen 7)
- STXBP1 (syntaxin binding protein 1)
- TBC1D9 (TBC1 domain family member 9)
- TGFBR2 (transforming growth factor beta receptor 2)
- TPD52L2 (TPD52 like 2)
- TSPAN4 (tetraspanin 4)
- ZNF787 (zinc finger protein 787)
- ZNF79 (zinc finger protein 79)
- ZNF839 (zinc finger protein 839)
- ZNF84 (zinc finger protein 84)
- ZNF93 (zinc finger protein 93)
- ZNHIT1 (zinc finger HIT-type containing 1)
- ZNHIT3 (zinc finger HIT-type containing 3)
- ZNRF4 (zinc and ring finger 4)
- ZP2 (zona pellucida glycoprotein 2)
- ZPBP (zona pellucida binding protein)
- ZRSR2 (zinc finger CCCH-type, RNA binding motif and serine/arginine rich 2)
- ZSCAN12 (zinc finger and SCAN domain containing 12)
- ZSCAN16 (zinc finger and SCAN domain containing 16)
- ZYX (zyxin)
- ZZEF1 (zinc finger ZZ-type and EF-hand domain containing 1)
